# BFGF-BT20

Organism: Homo sapiens
Source: Enrichr library LINCS L1000 Ligand Perturbations
Set type: genes differentially expressed after treatment with a ligand
Resource: https://clue.io/

Up-regulated or higher (157):
PLPP3, PTGIS, NVL, PODXL, SFRP1, MYBPC1, RCAN1, NFASC, FHL1, OXTR, AOC1, TNNC1, COL4A6, CRABP2, KCTD12, CA12, EDNRB, SGK1, CTSZ, PIP, CDC50B, S100A12, CRABP1, ACTC1, GALC,
HLA-DPA1, IGKV1-5, HPGD, UCHL1, TSPAN13, TPM1, ANOS1, GNAS, UBE2E1, IKBKB, SLC47A1, NETO2, NEBL, SLC7A1, SFTPB, SPRY2, PRKCQ, AMDHD2, ENC1, TACSTD2, APOD, SPINK5, ACAA2, DOK5, CEBPD,
TNNT1, AP3M2, PLAT, RGS4, MAP1B, CSRP2, NES, ABCC5, FOS, PLAAT1, TPBG, SFTPA2, CUL3, PCOLCE2, CXCL14, CD58, S100A7, ATP8A1, DDX3Y, OSBPL1A, MGLL, TNS1, S100A4, LMO2, SYNM,
BTG3, SLC7A11, MIR22HG, IER5, HEATR1, CETN3, TRAK2, CRYAB, PTPRO, ZMYM2, NTRK2, CTSC, SMAD7, SLCO2A1, CFD, FSD1, CD24, RND3, TFPI2, PGK1, LRRFIP1, RPL39L, GGT1, CXCL8, INHBB,
MBD2, ACAT1, TYRP1, MLF1, CKM, CLDN8, POSTN, DNAJB6, CLGN, RHOQ, CDC42, TNC, NAMPT, POU2AF1, PNMA8A, FCER2, CHEK1, COL4A3, PTP4A1, VIM, MYL2, RGS10, BBOX1, NEFM, FOXG1,
JMJD6, RPS11, SLC75A1, SFN, ID3, PAPSS2, KDM5D, CDA, FBP1, EIF1AY, GPX3, RNASE1, FBN2, MLPH, TP53I3, CD81, TOX, DPP8, CDC42EP3, MMP1, HPRT1, EDN3, GULP1, ACBD3, CHGB,
SPTLC2, FABP5, PTX3, ARMCX2, ADGRL2, REEP5, DPYSL2

Down-regulated or lower (151):
ABAT ABLIM1 ACD ADGRG6 ADK ADM AKAP12 ALDH1A1 ANPEP APPL2 ARHGAP29 AZGP1 BBX BIRC3 BMI1 BPHL BTK C1R C3 CAMK2N1 CDC14B CFB CFI CHI3L2 CHN1
CLEC2B CLU CNNM3 COASY COL14A1 CPE CTSB DAPK1 DCN DFFB DMTF1 DNAJC7 DND1 DPP4 EIF1AX EPAS1 EXT1 F3 FGFR3 FN1 FOXC1 FOXO1 GANAB GDPD5 GLUL
GMDS GNA15 GRB7 GRWD1 GTPBP8 H1-10 H2BC8 HBB HIVEP2 HNRNPC IGFBP5 IL13RA1 ITGA6 ITGA7 KAZN KCNK1 KLK10 KRT23 LAPTM4B LCN2 LGALS2 LGR5 LIMA1 LMO4 LOC100505650
LPAR6 LRRC15 LUM LYZ MAFF MAP1A MMP9 MSLN MTSS1 MTUS1 NBPF10 NDFIP1 NDRG2 NEAT1 NUDT4 OLFML2B OSBPL3 PAM PAX8 PDGFRL PDLIM5 PF4 PLA2G2A PLAC8 PLAU
PLEKHB1 PNN PON2 PPBP PPIF PRUNE2 PSAP PTGS1 PWP1 RETREG3 RNF167 RPL22 RTN1 RUFY3 RUNX1 RUNX1-IT1 S100P SAT1 SCD SCN3A SERPINA1 SFRP4 SHTN1 SLC26A2 SLC4A4
SMAD1 SMC1A SOD2 SOX9 SPINK1 SPON2 SRSF7 ST18 TBL1XR1 TBX3 TCEAL9 TF TM9SF3 TNFAIP2 TNFRSF21 TNFSF10 TNFSF4 TNS3 TOMM34 TUBB6 UGT2B28 UPK1B USP33 VAV3 WWOX
ZBTB20
